Set: Pseudoephedrine
Species: Homo sapiens
Database: Enrichr library LINCS L1000 Chem Pert Consensus Sigs
Set type: genes differentially expressed after treatment with a drug or compound
Resource: https://maayanlab.cloud/sigcom-lincs/#/Download

Up-regulated or higher (248):
CKB, GPI, CX3CR1, MARCKSL1, GRB14, TBC1D4, NQO1, TCTN2, DUSP2, FAM171A1, MSL1, TCIM, BGN, LAMA4, SCD5, IRS1, EIF5A, TNS3, PSCA, ITGA6, NME4, SON, TWIST1, SNRNP25, LBP,
CEACAM7, SORD, PRKAR2A, SALL1, GSTO1, C9, HP, CYP4F3, STARD7, RBBP4, CCNB1, BMP2, VSNL1, VWA8, GTPBP3, IFRD2, ALPK3, FZD5, ACKR3, ZDHHC6, PRRX1, PRKCD, PLOD2, CASP2, NCOR2,
COQ8A, MKI67, MSX1, ACD, MCCC2, AKR1C1, ABCA8, SLC26A2, PRKCQ, ZNF423, EIF4G1, NNMT, GOLIM4, DAPK1, DCHS1, DST, DLD, PIEZO2, TNNC1, SDC2, STUB1, LOX, GBE1, DNAJA3, TOR3A,
MAN2A1, CYP1A2, SERPINA1, SLC2A10, SLIT2, MTUS1, PLPP1, AKR1C3, ORM1, NMB, SELENOP, PROM1, CH25H, NUP85, ECHS1, CFTR, DNTT, MAFB, CA2, PAICS, RGS13, UCP2, MET, AKR1B10, LOXL2,
SELENBP1, ATF5, PRSS21, SNRNP200, PDGFD, ANO1, HEY1, GPX2, MDFIC, IGF1, AK4, RIDA, GLUL, ADH1C, TCF12, RGS3, DLC1, CNDP2, SLC39A8, A2M, PCYOX1, CFI, TUBB, ACSL5, BCL2A1,
PLK1, MAP2K6, CIAO3, KAT6B, OXA1L, ITIH3, SMC1A, TCF7, FGFR1, PCOLCE, TGOLN2, KIT, ST6GAL1, LAMB1, TLE1, VOPP1, NGRN, TDO2, RAB13, FBLN1, CFH, ITPKB, APOL1, CNN2, TGFB1,
CDH2, LIMS1, TCEA2, CES1, TFPI, ID3, GALNT12, NREP, GNAI1, SPOCK1, NR2F6, RBMX, TSPAN8, SLC47A1, NID1, FPGS, ZNF106, EFEMP2, HBB, MN1, PPBP, BHMT, PTCH1, TMEM176B, ELAVL1,
CD14, MGP, LMO2, DGLUCY, IL1R1, BTBD3, ERAP2, WDTC1, AKR1C2, MECOM, FAM13A, ABHD2, ZC3HAV1, SNX5, FABP1, MYH10, SAA4, HNRNPL, PFKFB3, TMPRSS4, TSPAN1, NT5DC2, POU2AF1, RNASET2, SULT1C2,
DUOX2, CTSO, LRP4, LTF, ATP9A, MTHFD1, MS4A1, COL5A1, S100A12, AGT, CD93, LIG1, C3, IDH2, NFAT5, OPHN1, CHP1, CHST2, ANXA10, STEAP3, WFDC2, EIF2S3, ZEB1, PXDN, TXNDC9,
PIK3C2B, ANAPC15, TRIM22, ID1, PODXL, SPARC, WNT5A, SMAGP, HLX, FERMT1, CXCL3, GOLM1, TMEM176A, C4BPA, AOC1, LEF1, ETNPPL, JADE2, DMD, PRKD3, RARRES2, CFHR2, BID

Down-regulated or lower (245):
SPTSSA, ATP2B1, CITED1, KLK11, NSG1, EIF1AY, SFN, PLAU, SPRR1B, SGPP1, PIP, SNX10, SSR4, SCGB2A2, DCLK1, MAMLD1, GCH1, PRKCI, SDCBP, GCG, AREG, CCNG2, IL10RA, STK26, AP1M2,
ACP5, CYP51A1, GGCT, NRP1, SOX9, P2RY14, CST6, TES, LGALS1, MGST3, MMD, HMOX1, KDM5D, NTRK2, REG1B, PLGRKT, KCTD5, CXADR, CDH1, BEX4, CLDN4, NEU1, CEBPG, BTG1, CLEC3B,
CYP1B1, UCHL3, COL9A2, STAB1, PDK4, KLK8, PEG3, CPE, NETO2, TRIM29, PAK3, PENK, S100A10, PEG10, SCGB1D2, TUFT1, AMDHD2, ARHGAP29, CLDN3, CEP57, DDIT4, HMGCS1, PYCARD, SQLE, SERPINB2,
ANXA13, CRY1, SGMS1, PDZK1IP1, ZBED2, GLS, FLG, TOX3, IL6R, CKLF, NUPR1, SPATS2L, SUCO, DHCR24, PKP1, KAT2B, MICA, GPR171, RAB7A, BIK, KRT6B, S100A14, HLA-DQB2, ASNS, PERP,
IDS, SIGLEC1, PMP22, PLK2, FST, DHCR7, CFD, OAT, PHLDA2, ST6GALNAC5, XCL1, PAIP1, CSTA, XPNPEP1, DSP, ARPP19, MGAM, PIK3CA, KRT6A, FGF13, SST, GADD45A, TGFA, MCUB, YBX3,
TUBA1A, JAG1, CD209, NCF4, LMO4, GRB7, C1QB, HLA-DQA1, DUSP5, INHBB, DNAJC6, FGFBP1, CCL13, SPAG1, CRCT1, PRSS3, TAX1BP3, FABP4, TSPYL5, LIF, TGFBR2, ELOC, SLC25A14, INSIG1, SRPX,
SLC6A14, SLC16A6, NXN, PLAAT3, KRT15, PRKAR2B, ANXA3, MLF1, PRSS8, BTG3, ARMCX1, SYNGR3, MEX3C, DDX3Y, DDIT3, FGL2, DEGS1, CACNA1A, KRT19, RORA, TMEM135, TOM1L1, TACSTD2, CHRDL1, MCTP1,
CRABP2, RNASE1, CELF2, PPP1R15A, RNASE6, KRT23, IL17RB, CYP1A1, DUSP6, TM4SF1, TMEM268, KRT14, DNAJC12, LAPTM4B, AQP3, ALOX15B, MUC16, RPS4Y1, ZC2HC1A, KLK7, SLURP1, SPINT1, IFI27, RBM3, SPINT2,
SCD, CHAC1, FN1, KLK10, USP9Y, APOD, KRT5, SLC38A6, TMEM267, MICB, SREBF2, MEOX1, RABGGTB, ACYP1, LDOC1, SERPINI1, MAP9, MRPS16, KRT81, LGALS3, SHB, ADAMTS1, NSDHL, OGT, TUBB2A,
CXCL11, LDLR, LYPD1, CHMP4A, ELOVL4, MTMR1, SGPL1, DPP4, MICAL1, PBX3, CLEC10A, HMGB2, KLK5, COL11A1, SLC5A1, MTM1, STC2, KLK6, CPB1, MSMO1
